Assessment Era 17A-E2 17B-E2 GSE151039 1
Homo sapiens, Enrichr library RNAseq Automatic GEO Signatures Human

Study: GSE151039
Set type: genes differentially expressed between conditions of a GEO RNA-seq study

Up-regulated or higher (249):
ABAT, ABCA3, ACSL5, ADAMTSL2, ADCY2, ADCY5, ADGRD1, ADPRHL1, AGAP12P, AIRE, ALPG, ANGPT4, ANGPTL2, ANO1, APOL1, ASPRV1, ATP8B3, B3GNT6, BAHCC1, BCL7A, BCR, BNIP5, BPIFB1, C11orf86, C14orf180,
C3, C4B, C4orf36, CA12, CABLES2, CCDC183, CD300C, CD86, CDH23, CDH26, CEACAM21, CFAP46, CGNL1, CHI3L2, CHST8, CILP, CKM, CLEC4M, CLUHP4, CMKLR1, COL18A1, CPNE2, CRHR2, CRISPLD2, CSF2RB,
CST5, CXCL14, CXXC5, CYP1A1, CYP1A2, CYP21A2, CYP3A4, CYP4F11, DAB2IP, DAPK2, DCHS1, DENND3, DGAT2, DPEP3, DRC9, DUOX2, EEF1AKMT3, ELF3, ELFN1, ERG, ESRRB, EXT2, FAM167A, FAM222A, FAM43A,
FAT2, FGD5, FGR, FMOD, FTCD, GABBR2, GCH1, GHRHR, GJA4, GJA5, GPER1, GPR132, GRIK3, GRIP2, GTF2IP13, HAVCR2, HDAC4, HLA-DMB, HLA-DQA2, HLA-DQB2, HMCN2, HNF4A, HOMER2, HSPB7, ID2,
IGFL4, IGHD, IGHE, IGHG4, IGHV7-34-1, IGLVI-63, IL23A, IP6K3, IQSEC3, IRF6, IRX4, ITGAL, KBTBD11, KCNB1, KCNK6, KCP, KIAA0513, KRT73, KSR1, LAPTM5, LLGL2, LOXL4, LRG1, LYZ, MAB21L4,
MAG, MANEAL, MAPK13, MATN1, MCF2L, MDGA1, MIEF2, MMP12, MPO, MPPED1, MTMR9LP, MUC1, MUC21, MXD1, MYH7, MYL10, MYO15A, MYO18A, MYOG, MYT1, MYT1L, MYZAP, NANOGP7, NATD1, NDRG4,
NKPD1, NPR2, OPRL1, OR2I1, OSBP2, OTOF, OTUB2, OVGP1, OXT, P3H2, PCBP3, PDE4C, PDLIM3, PDZK1, PERM1, PGLYRP2, PHF11, PIGR, PKD2L1, PLA2G4C, PLA2G4D, PLA2G4E, PLET1, PLXNB1, PPP1R13B,
PRDM16, PROP1, PTGES, PTGIS, PTPRH, PVALEF, RAB36, RAB42, RASGEF1B, RET, ROCK1P1, RP11-598D12.4, RP5-937E21.8, RPS6KA2, RPS6KL1, RTP5, RUFY4, RUNX3, SDS, SEC31B, SH2B3, SH2D3C, SLC17A9, SLC25A42, SLC2A14,
SLC45A3, SLC47A2, SLC6A18, SLC6A3, SLCO2A1, SLCO2B1, SLCO4A1, SMTNL2, SPIRE2, SYNE3, SYNPO2L, SYT12, TBC1D3B, TBC1D3E, TBC1D3F, TBC1D3P1, TBC1D3P2, TBXA2R, TCF21, TERT, TIMP3, TJP3, TMEM121B, TMEM215, TMOD1,
TNFRSF9, TNFSF14, TPSD1, TPSP2, TRAF1, TRBV27, TRBV7-2, TRBVB, TRIM62, TSPAN18, TUBA3D, TUBA3E, UBD, UGT1A1, UPF1, VASN, VIPR2, VWF, WDR91, WNT16, WNT9A, ZNF114, ZNF276, ZSCAN2

Down-regulated or lower (250):
PCLO, PODXL, PLD5, CAV1, CAVIN1, PAICS, RRS1, KRT17, NEFL, DUSP14, GALNT14, CD180, MYBBP1A, MISP, DCHS2, TENM2, CTPS1, CAMKK1, EPHB4, UNG, CDH2, RHOBTB1, MMP24, TRAK1, TNFRSF21,
HNRNPA1P33, QRFPR, ADAMTSL1, DPYSL3, ADORA2B, TTYH2, DRAXIN, RPL13AP20, EFR3B, ZNRF3, MYH16, KRT81, RAP1GAP2, CYFIP2, MMP1, NOG, POLR3G, RHBDF2, FBXO17, CBX2, SEMA3E, KCNN4, ODC1, RUNX2, RHOJ,
DACT1, NOD1, NLN, ACAT1, RP11-229A12.2, GRB14, RP11-529A4.4, PGM5, SCARB1, SPTBN2, XPO5, CCN3, ZNF488, NREP, CLDN4, NIBAN2, CSF2, BZW2, TXNRD3, CCDC3, IL18, L1CAM, ANKRD1, FAM81A, RCAN3,
COL13A1, PTP4A3, KCNK10, CAD, HAPLN1, KIAA1549L, NLE1, VIM, SLC2A1, KCTD15, SYPL2, AMIGO2, EMP1, CDHR3, SLC35F3, PRR16, ATOH8, TGFB2, PRELID3A, SLC9B2, KAT2A, MPP7, GNAL, HMGA2, ENO2,
BDNF, SERPINE1, INPP4B, RGMA, EPHB1, BCAR3, CHST4, TMEM158, ADRA1B, ADGRA2, PDGFB, SCARA3, FAM78B, CYP24A1, CTSC, F2R, ARL4C, HHIP, OR7E19P, AREG, C2orf72, DCAF4, RIN2, KIF17, SLC4A11,
CPA4, SCG5, SH3TC2, LRRC8D, LYPD1, MIR1915HG, DCBLD1, EPHB2, MIMS2, GPRC5A, RASGRP1, TSPAN5, LIMCH1, MYC, XK, CCN2, CMBL, TRABD2B, GCSH, FLNC, HRCT1, STEAP3, MYO5B, SERTAD4, ZNF404,
DAW1, C1orf116, KRT80, TRIM65, DHODH, WDR4, PAK1IP1, SYTL2, PLAU, ST6GALNAC5, LARGE2, ANXA3, POLR1G, FABP5, TIMP2, RAP2B, DNM3, ALDH1B1, PCDH7, MOB3B, TFAP4, ALOX5, PHACTR3, CCL2, HABP4,
TWNK, MTARC1, LRRN1, NTM, PCOLCE2, SPTB, ZBED2, BCAT1, LTBP2, BMP5, FJX1, FHOD1, NAT10, CORO2B, MPP4, PALD1, FASN, SFXN2, KRT75, RSPO3, GPATCH4, PDGFC, VEGFC, NOL6, DDX31,
EFEMP1, LPCAT4, METAP1D, ANXA10, AMIGO1, STMN2, PRAG1, CCBE1, CORO2A, ELAC2, NPAS2, WNT10B, NF2, PLD1, THBD, YWHAH, IFFO2, PYGL, CHST6, ATIC, TGFBI, CCNJL, MARCHF4, LCTL, BCL2L1,
CFAP58, ELFN2, FARSB, AHNAK2, MYCL, KICS2, SRPX, CYBRD1, IGFBP5, CHRNB1, DECR1, ZNF512B, ERGIC1, NIPAL4, RUVBL1, KIRREL3, STK39, SLC19A1, LAYN, RIOX2, TOR3A, SAMD4A, TSPAN11, CHST3, GSG1
